Pathway: p53
Species: Homo sapiens
Database: PROGENy, top 500 responsive genes
Method: consensus signature learned from many pathway perturbation experiments; genes are ordered by significance

Genes that rise when the pathway is active (302):
- GLS2: weight 6.45
- MDM2: weight 8.19
- ZNF79: weight 4.02
- FDXR: weight 11.99
- LCE1B: weight 11.81
- FAS: weight 12.03
- CABYR: weight 6.13
- SESN1 (sestrin 1): weight 12.53
- PIDD1: weight 5.96
- TP53I3: weight 18.26
- ABCA12: weight 9.60
- SMIM10L2A: weight 6.37
- DNAI3: weight 13.10
- CDKN1A (cyclin dependent kinase inhibitor 1A): weight 15.96
- SPATA18: weight 7.85
- CES2: weight 7.28
- CDIP1 (cell death inducing p53 target 1): weight 5.05
- RETSAT: weight 7.14
- PRKAB1: weight 4.52
- CYP4F2: weight 4.14
- KLHDC7A: weight 4.57
- GPR87: weight 10.84
- POLH: weight 5.18
- XPC: weight 6.59
- PPM1D (protein phosphatase, Mg2+/Mn2+ dependent 1D): weight 6.25
- ANKRA2: weight 10.89
- PADI4: weight 4.11
- NECTIN4: weight 9.31
- SLC52A1: weight 4.16
- PHLDA3: weight 6.79
- DDB2: weight 8.19
- RRM2B: weight 10.63
- EDA2R: weight 3.18
- ZNF337: weight 3.30
- MUC19 (mucin 19, oligomeric (gene/pseudogene)): weight 7.04
- TNFRSF10B: weight 6.01
- FBXW7: weight 4.28
- CLCA2: weight 10.52
- ZMAT3: weight 7.96
- TMEM63B: weight 4.81
- SCN3B: weight 4.86
- DRAXIN: weight 6.01
- SERPINB5: weight 4.80
- RPS27L (ribosomal protein S27 like): weight 6.25
- FAM13C: weight 4.31
- DGKA: weight 5.38
- TIGAR (TP53 induced glycolysis regulatory phosphatase): weight 10.15
- ACER2: weight 11.60
- TP53INP1: weight 8.66
- STX6: weight 3.47
- BLOC1S2: weight 7.41
- CMBL: weight 5.05
- SRGAP3: weight 2.52
- CLTRN: weight 6.83
- GRIN2C: weight 1.84
- CYFIP2: weight 7.06
- TRIAP1: weight 6.42
- ISCU: weight 5.51
- CCDC90B: weight 3.39
- NADSYN1: weight 3.84
- ZNF561: weight 10.12
- ZSCAN4 (zinc finger and SCAN domain containing 4): weight 3.18
- INPP1: weight 7.49
- LINC02875: weight 3.28
- SPMIP9: weight 3.04
- PGAP1: weight 5.57
- NBEAP1 (neurobeachin pseudogene 1): weight 6.71
- CSTA: weight 9.01
- DQX1 (DEAQ-box RNA dependent ATPase 1): weight 4.39
- PGF: weight 4.45
- GRHL3: weight 8.21
- C2orf66: weight 11.50
- FBXO22: weight 3.69
- ANKRD20A12P: weight 3.69
- KANK3 (KN motif and ankyrin repeat domains 3): weight 2.91
- RINL (Ras and Rab interactor like): weight 4.51
- AK1: weight 4.35
- CYSRT1: weight 5.08
- GDF15: weight 9.77
- GRIP2: weight 2.53
- EFNB1: weight 2.87
- AKR1B10: weight 10.32
- CEL: weight 4.05
- PLTP: weight 6.89
- SLC44A5: weight 5.04
- EI24: weight 4.09
- CSMD3: weight 4.81
- RTL5: weight 4.59
- PDE6C: weight 3.01
- CARNS1: weight 4.54
- LCE1C: weight 30.22
- LCE1A: weight 6.15
- TREM2: weight 4.10
- GDF9: weight 3.36
- NHLH2: weight 2.20
- SLC25A45: weight 4.92
- TYMSOS: weight 4.15
- TMEM68: weight 5.10
- CYGB: weight 3.20
- PHLDB3: weight 2.57
- BTG2: weight 10.23
- CLP1: weight 2.88
- ULBP2: weight 4.65
- MON2: weight 2.31
- APAF1: weight 3.56
- NOPCHAP1: weight 6.13
- MR1: weight 5.32
- BTBD10: weight 4.62
- NLRX1: weight 3.28
- INPP5D: weight 3.12
- TCERG1L: weight 2.37
- APOBEC3C: weight 4.30
- SNX32: weight 2.29
- BLCAP: weight 4.63
- IKBIP: weight 7.33
- TRIM3: weight 1.57
- DORIP1: weight 5.42
- HEPACAM: weight 4.42
- RASAL1 (RAS protein activator like 1): weight 1.90
- ATP6AP2: weight 2.46
- ZNF385A: weight 3.71
- TRIML2: weight 3.81
- HOXC13: weight 3.10
- EPPK1: weight 4.71
- GADD45A: weight 10.54
- RALGDS: weight 4.85
- PADI3: weight 4.18
- NSG1: weight 4.38
- LCE1F: weight 10.29
- SULF2 (sulfatase 2): weight 8.88
- CEP85L (centrosomal protein 85L): weight 3.58
- PPM1J: weight 2.93
- CCDC63: weight 2.65
- ZFPM1: weight 1.83
- DUSP14: weight 5.14
- TAB3 (TGF-beta activated kinase 1 (MAP3K7) binding protein 3): weight 3.44
- HS3ST4: weight 2.07
- HES2 (hes family bHLH transcription factor 2): weight 1.64
- TSPAN11: weight 4.67
- RBFOX3: weight 1.81
- PLCL2: weight 2.64
- HCAR2: weight 12.30
- PARD6G: weight 2.39
- SUGCT: weight 4.68
- VWCE: weight 3.54
- DNAJC18: weight 4.08
- SLC30A1: weight 4.39
- XG: weight 2.74
- WFDC5: weight 3.09
- FLYWCH1: weight 2.13
- DPYSL4: weight 3.30
- NEURL2: weight 6.46
- HHAT (hedgehog acyltransferase): weight 4.05
- BAX: weight 4.34
- TSGA10: weight 2.40
- DSC3: weight 5.01
- PLCXD2: weight 3.63
- CHRNA3: weight 1.66
- C7orf57: weight 3.30
- PLK3: weight 4.64
- AGBL5: weight 2.74
- CEP170B: weight 3.16
- GNGT2: weight 2.55
- CCNK: weight 2.05
- MLF2: weight 3.29
- LRP10: weight 4.33
- ARVCF: weight 1.79
- REEP2: weight 2.15
- BBS7: weight 3.25
- KLC3: weight 2.14
- RNASE7: weight 4.78
- CDH10: weight 5.80
- CFHR4 (complement factor H related 4): weight 2.58
- ALOX5: weight 2.74
- CERS5: weight 2.00
- COQ8A: weight 4.11
- LACC1: weight 8.39
- RALGAPB: weight 2.33
- KLHL30: weight 4.24
- ABHD4: weight 4.76
- SLC12A4: weight 1.81
- MED23: weight 2.44
- PHYH: weight 4.56
- SCN2A: weight 3.71
- ACTA2: weight 3.97
- BBS4: weight 3.27
- TRAF4: weight 3.10
- CSNK1G1: weight 2.16
- GSTA2: weight 8.15
- LYRM9: weight 2.96
- TP53: weight 4.91
- ANXA4: weight 6.27
- RAI2: weight 2.57
- EGFLAM: weight 2.72
- STXBP3: weight 2.82
- CPT2: weight 3.52
- APLP1: weight 3.13
- TRIM35: weight 3.85
- ZFYVE1: weight 5.87
- OR52N4: weight 9.92
- DENND2C: weight 3.01
- CXCR2: weight 3.52
- SYTL1: weight 5.15
- PAK5: weight 1.27
- CST3: weight 3.38
- IGDCC4: weight 5.01
- TAF3: weight 2.73
- SESN2: weight 8.09
- PLCD1: weight 3.14
- ZNF440 (zinc finger protein 440): weight 1.51
- MIMS2: weight 6.68
- FRMD8: weight 2.12
- RGMA (repulsive guidance molecule BMP co-receptor a): weight 1.84
- CLEC17A: weight 2.77
- AMZ2: weight 3.66
- GAL3ST4 (galactose-3-O-sulfotransferase 4): weight 2.61
- DUSP11: weight 2.93
- CCS: weight 2.55
- GLTP: weight 3.47
- MRPL39: weight 2.93
- EML2: weight 1.52
- PTPRU (protein tyrosine phosphatase receptor type U): weight 2.40
- PORCN: weight 2.75
- TNFRSF14: weight 3.84
- F5: weight 2.40
- TMEM52: weight 2.60
- MAST4: weight 3.12
- HS3ST6: weight 1.97
- ZBBX: weight 1.67
- SLC35D1: weight 3.49
- ZNF767P: weight 3.06
- KEL: weight 1.46
- BTBD19 (BTB domain containing 19): weight 3.93
- CES3: weight 1.42
- ABCA1: weight 3.55
- SPATA25: weight 2.67
- EPS8L2: weight 2.62
- MICALL1: weight 3.64
- RBM38: weight 3.27
- BRMS1L: weight 3.41
- SCN4B: weight 3.45
- SGK2: weight 1.38
- DOCK8-AS1: weight 1.90
- DHRS7: weight 2.08
- RABGGTA: weight 2.29
- HAP1: weight 1.25
- TSLIG3C: weight 3.18
- LRP2BP: weight 1.78
- PTCHD4 (patched domain containing 4): weight 2.96
- ADCYAP1R1: weight 1.46
- PROM2: weight 1.57
- RHAG: weight 1.01
- FITM2: weight 2.73
- SUSD6: weight 6.56
- NATD1: weight 4.26
- TNFRSF10C: weight 2.15
- CRYAB: weight 6.23
- MAEL: weight 2.59
- GAST: weight 1.62
- KIF17: weight 1.59
- NLRP5: weight 1.92
- TEAD3 (TEA domain transcription factor 3): weight 2.55
- FLG: weight 3.42
- CEACAM1: weight 4.04
- TAFA2: weight 3.98
- FAM43B: weight 2.04
- ALS2CL: weight 2.24
- LCAT: weight 1.89
- CCNG1: weight 4.34
- LPIN3 (lipin 3): weight 2.11
- CFAP74: weight 1.11
- SLC35E3: weight 1.44
- TEP1: weight 2.40
- CLN8: weight 2.19
- NTPCR: weight 3.28
- RFNG: weight 2.47
- TGM4: weight 1.04
- MRPL49: weight 2.86
- GALR2 (galanin receptor 2): weight 2.63
- GM2A: weight 2.96
- AEN: weight 4.79
- NEXN-AS1: weight 2.31
- CYP3A43: weight 1.49
- GASK1B: weight 6.17
- IFT20: weight 3.31
- AADAC: weight 2.23
- DUOX1: weight 1.67
- ABCG4: weight 1.22
- CASP10: weight 1.68
- SERTAD1: weight 5.93
- FUCA1: weight 3.02
- SMTNL2: weight 1.69
- SEMA3G: weight 2.99
- CD163L1: weight 2.72
- WRAP73 (WD repeat containing, antisense to TP73): weight 1.91
- MYOM1: weight 1.40
- ZNF423: weight 2.34
- SLC60A1: weight 1.50
- POMZP3: weight 3.23
- LONP2 (lon peptidase 2, peroxisomal): weight 5.19
- NTN1: weight 1.42
- VPS37D (VPS37D subunit of ESCRT-I): weight 2.31

Genes that fall when the pathway is active (198):
- STAG1: weight -3.87
- NRF1: weight -2.35
- ARHGAP11A: weight -7.98
- ZNF83: weight -5.86
- CCDC150: weight -3.17
- CDKAL1: weight -2.15
- SKA3: weight -7.64
- CENPF: weight -5.51
- CEP128: weight -4.16
- H2AX: weight -3.36
- CWF19L1: weight -2.52
- G2E3 (G2/M-phase specific E3 ubiquitin protein ligase): weight -5.62
- CLSPN (claspin): weight -4.43
- TICRR: weight -5.08
- ZBTB2: weight -4.63
- MTFR2 (mitochondrial fission regulator 2): weight -5.54
- INCENP: weight -2.94
- RSRC1: weight -3.36
- PLK1: weight -7.00
- NSD3: weight -1.84
- BUB1: weight -4.60
- ALMS1: weight -2.54
- WDR76: weight -6.17
- CEP295: weight -2.25
- ING5 (inhibitor of growth family member 5): weight -1.79
- SGO1: weight -4.88
- ZDHHC6: weight -2.86
- CENPI: weight -4.52
- TRIM59: weight -5.86
- PLA2G2A: weight -4.16
- KIF18A: weight -6.16
- GPSM2: weight -4.60
- MIS18BP1 (MIS18 binding protein 1): weight -4.06
- ZDHHC15: weight -1.93
- MSH6: weight -3.56
- ELP4: weight -3.03
- MTBP: weight -3.38
- SMC4: weight -4.92
- PEX14: weight -1.45
- NSD2: weight -3.27
- DIAPH3: weight -3.65
- RNF216: weight -1.46
- GEN1: weight -4.07
- FANCC: weight -1.86
- SPIN1: weight -2.79
- SMC3: weight -3.39
- KNL1: weight -3.63
- FANCD2: weight -4.07
- GPX8: weight -5.55
- KLHL23: weight -4.66
- KPNB1: weight -2.94
- PRIM2: weight -3.10
- KIF22: weight -4.07
- CCDC14 (coiled-coil domain containing 14): weight -2.18
- UBE2D2: weight -1.73
- CIP2A: weight -6.04
- GAS2L3: weight -6.65
- STIL: weight -5.68
- TMPO: weight -5.03
- BRCA1: weight -4.92
- SLF1: weight -4.33
- CCNF: weight -4.17
- USP28: weight -2.87
- PKP4: weight -2.69
- SCLT1: weight -3.47
- PDS5B: weight -1.90
- TBL1XR1: weight -2.89
- MPHOSPH9: weight -3.47
- HNRNPDL: weight -2.49
- NIN: weight -1.82
- MKI67: weight -5.68
- THOC2: weight -2.11
- POLA1: weight -4.94
- CENPL (centromere protein L): weight -4.84
- ZGRF1: weight -2.89
- CENPA: weight -4.57
- TDRD3: weight -2.28
- LZIC: weight -2.58
- MCPH1: weight -1.61
- CEP57L1: weight -1.80
- BARD1: weight -4.28
- DIAPH2: weight -3.24
- SMARCC1: weight -2.44
- BORA: weight -4.80
- AURKA: weight -5.30
- PIF1: weight -2.78
- KIFC1: weight -4.76
- PDS5A: weight -2.17
- CASP2: weight -2.25
- BUD13: weight -2.85
- TCHP: weight -2.98
- CDC25C: weight -3.36
- TPX2: weight -6.89
- NUP98: weight -2.89
- ANP32B: weight -2.90
- RPGRIP1L: weight -2.54
- SMCHD1: weight -2.64
- TNPO3: weight -1.95
- ZMYND11: weight -1.99
- CAPRIN1: weight -1.76
- SKA1: weight -5.30
- PLK4: weight -4.71
- MCM8: weight -5.11
- PAPOLA: weight -1.96
- CCDC77: weight -4.16
- ESCO2: weight -5.08
- C18orf54: weight -4.12
- CTCF: weight -2.35
- DEPDC1: weight -6.30
- EWSR1: weight -1.96
- ANP32E: weight -4.21
- PARP2: weight -3.93
- SPATS2: weight -2.15
- POLD3 (DNA polymerase delta 3, accessory subunit): weight -3.45
- H2BC14: weight -5.10
- SEPHS1: weight -2.92
- PRR11: weight -3.94
- KIF23: weight -5.79
- ZMYM1: weight -3.34
- SASS6: weight -4.85
- CENPO: weight -3.16
- BRIP1: weight -5.21
- FUT8: weight -3.55
- H2AC20: weight -11.96
- FAF1: weight -2.15
- QSER1: weight -2.24
- PARD3: weight -2.30
- WDHD1: weight -5.25
- INTS7: weight -2.40
- FIGN: weight -3.82
- CDCA3: weight -5.76
- NCAPH: weight -6.09
- RAD21: weight -3.11
- CCNA2: weight -6.38
- NAPEPLD: weight -3.42
- MIS18A: weight -4.04
- ICE2: weight -2.37
- CDC25B: weight -4.02
- CDC27: weight -2.48
- GRK6: weight -2.12
- KIF11: weight -6.35
- CPAP (centrosome assembly and centriole elongation protein): weight -2.95
- SLC25A40: weight -2.82
- ARL6IP6: weight -3.03
- MELK: weight -6.39
- KIF4A: weight -5.60
- NCAPD2: weight -4.55
- GSTCD: weight -1.89
- ARHGAP11B: weight -11.56
- CHEK2: weight -3.57
- SSX2IP (SSX family member 2 interacting protein): weight -2.89
- NFIB: weight -2.80
- GEMIN2: weight -3.26
- SAE1: weight -2.55
- CHAF1A: weight -3.51
- CCNB1: weight -6.46
- MT-ND4: weight -83.91
- GTF2IRD1 (GTF2I repeat domain containing 1): weight -3.20
- NEIL3: weight -5.26
- DCLRE1A: weight -2.80
- CEP85 (centrosomal protein 85): weight -2.25
- SGO2: weight -5.91
- KIF14: weight -6.27
- LRBA: weight -2.70
- PIP4K2A: weight -2.29
- DCAF1: weight -1.79
- PATZ1: weight -1.64
- RNGTT: weight -1.92
- CBX3 (chromobox 3): weight -2.45
- PPP6R3: weight -1.62
- TRRAP: weight -2.12
- FANCM: weight -2.94
- HNRNPA0: weight -2.53
- FANCF: weight -2.92
- MNS1: weight -4.28
- KIF2C: weight -5.33
- MIPOL1: weight -1.63
- ANKRD27: weight -2.62
- HNRNPU: weight -1.98
- NONO: weight -2.16
- RBL1: weight -3.37
- LARP4B: weight -1.59
- ATAD5: weight -3.57
- HNRNPR: weight -2.65
- ZNF639: weight -1.99
- CIT: weight -9.04
- MBNL1: weight -1.90
- ZNF609 (zinc finger protein 609): weight -1.48
- ATP6V0A2: weight -1.72
- POLQ: weight -3.47
- DDX10: weight -2.78
- FAM161A: weight -2.61
- CHEK1: weight -4.19
- NME7: weight -2.50
- ZMYM4: weight -2.33
- CFDP1: weight -1.63
- TEDC1: weight -2.27
- CCDC138: weight -3.21
